Organism: Homo sapiens
Source: Harmonizome dataset Carcinogenome Chemical Perturbation Carcinogenicity Signatures
Set type: small molecule perturbation
Association: gene-small molecule perturbation associations by differential expression of gene following small molecule perturbation
Measurement: gene expression by L1000 assay

Increased expression (42):
- BAX (BCL2 associated X, apoptosis regulator)
- ABCC5 (ATP binding cassette subfamily C member 5)
- CASP2 (caspase 2)
- CIAO3 (cytosolic iron-sulfur assembly component 3)
- PPARG (peroxisome proliferator activated receptor gamma)
- NUDT9 (nudix hydrolase 9)
- TPD52L2 (TPD52 like 2)
- TSPAN6 (tetraspanin 6)
- SLC39A7 (solute carrier family 39 member 7)
- IKBKE (inhibitor of nuclear factor kappa B kinase subunit epsilon)
- DLST (dihydrolipoamide S-succinyltransferase)
- LMNB1 (lamin B1)
- LARS1 (leucyl-tRNA synthetase 1)
- PPP3R1 (protein phosphatase 3 regulatory subunit B, alpha)
- EVL (Enah/Vasp-like)
- PLSCR3 (phospholipid scramblase 3)
- RRS1 (regulator of ribosome synthesis 1)
- CDC42SE1 (CDC42 small effector 1)
- WDR43 (WD repeat domain 43)
- CTNNB1 (catenin beta 1)
- ALDOC (aldolase, fructose-bisphosphate C)
- TEX10 (testis expressed 10)
- GLTP (glycolipid transfer protein)
- FAM216A (family with sequence similarity 216 member A)
- TBXA2R (thromboxane A2 receptor)
- SECISBP2 (SECIS binding protein 2)
- STRN3 (striatin 3)
- CTSZ (cathepsin Z)
- HAMP (hepcidin antimicrobial peptide)
- SPRR1A (small proline rich protein 1A)
- SPRR2B (small proline rich protein 2B)
- SERPINB3 (serpin family B member 3)
- CAPZA1 (capping actin protein of muscle Z-line subunit alpha 1)
- WDR76 (WD repeat domain 76)
- CRLF3 (cytokine receptor like factor 3)
- RHOC (ras homolog family member C)
- NPM3 (nucleophosmin/nucleoplasmin 3)
- S100A7 (S100 calcium binding protein A7)
- TAF15 (TATA-box binding protein associated factor 15)
- EZH2 (enhancer of zeste 2 polycomb repressive complex 2 subunit)
- OSTF1 (osteoclast stimulating factor 1)
- EIF2S3 (eukaryotic translation initiation factor 2 subunit gamma)

Decreased expression (46):
ZNF586, GOLT1B, TARBP1, PLK1, HSD17B11, PCNA, TRIB3, DNM1L, ADI1, TLR4, CCNB2, GNAS, TLCD3A, OXA1L, EGF, LSM5, SNX11, TBC1D31, NXF3, SUPV3L1, IPO13, SLC7A5, RNF167, ZNF134, MRPL33,
BLCAP, ZNF671, PPP1R14D, SH3BP4, ZNF551, GGCT, SMAD7, GORASP2, CNOT3, TMEM39B, LCMT1, PPP2R2D, TXNDC9, ZNF211, DAPK1, ZKSCAN4, GABRB3, ZNF304, SAP130, HJURP, STUM

Set: CRCGN014_HEPG2_3H:J08
n,n-dimethyl-n'-[3-(trifluoromethyl)phenyl]urea 20.1 um perturbation at 3 h in HEPG2 (Carcinogenome)
